Gene set: Topotecan (hydrochloride)_LS 180
Species: Homo sapiens
Database: Harmonizome dataset Tahoe Therapeutics Tahoe 100M Perturbation Atlas
Description: Topotecan (hydrochloride) perturbation in LS 180 cell line (Tahoe Therapeutics)
Set type: drug perturbation
Association: gene-drug perturbation associations by differential expression of gene following drug perturbation
Measurement: gene expression by RNA-seq

Increased expression (100):
- PTMA (prothymosin alpha)
- TXNIP (thioredoxin interacting protein)
- FAM13A (family with sequence similarity 13 member A)
- DSPP (dentin sialophosphoprotein)
- KRT18 (keratin 18)
- EREG (epiregulin)
- VEGFA (vascular endothelial growth factor A)
- RPS6 (ribosomal protein S6)
- NPSR1 (neuropeptide S receptor 1)
- PPP2R2A (protein phosphatase 2 regulatory subunit Balpha)
- MDM2 (MDM2 proto-oncogene)
- GPRC5A (G protein-coupled receptor class C group 5 member A)
- P4HA1 (prolyl 4-hydroxylase subunit alpha 1)
- NDRG1 (N-myc downstream regulated 1)
- ANXA2 (annexin A2)
- RPS2 (ribosomal protein S2)
- PTPRR (protein tyrosine phosphatase receptor type R)
- LRRFIP1 (LRR binding FLII interacting protein 1)
- SETD5 (SET domain containing 5)
- CCNY (cyclin Y)
- SERPINB1 (serpin family B member 1)
- UBA6 (ubiquitin like modifier activating enzyme 6)
- TNS4 (tensin 4)
- FLNB (filamin B)
- ESYT2 (extended synaptotagmin 2)
- YWHAZ (tyrosine 3-monooxygenase/tryptophan 5-monooxygenase activation protein zeta)
- KMT2E (lysine methyltransferase 2E (inactive))
- RNF145 (ring finger protein 145)
- KRT19 (keratin 19)
- RPL37A (ribosomal protein L37a)
- SRRM2 (serine/arginine repetitive matrix 2)
- DDIT4 (DNA damage inducible transcript 4)
- ONECUT3 (one cut homeobox 3)
- MED13L (mediator complex subunit 13L)
- PGK1 (phosphoglycerate kinase 1)
- RPS12 (ribosomal protein S12)
- GFPT1 (glutamine--fructose-6-phosphate transaminase 1)
- EHF (ETS homologous factor)
- HSP90AA1 (heat shock protein 90 alpha family class A member 1)
- RPL11 (ribosomal protein L11)
- ZNF292 (zinc finger protein 292)
- TPM4 (tropomyosin 4)
- WAC (WW domain containing adaptor with coiled-coil)
- CALB1 (calbindin 1)
- RPS19 (ribosomal protein S19)
- PABPC1 (poly(A) binding protein cytoplasmic 1)
- MUC6 (mucin 6, oligomeric mucus/gel-forming (gene/pseudogene))
- MUC5AC (mucin 5AC, oligomeric mucus/gel-forming)
- LRRC1 (leucine rich repeat containing 1)
- ITGA6 (integrin subunit alpha 6)
- PTBP3 (polypyrimidine tract binding protein 3)
- HSP90AB1 (heat shock protein 90 alpha family class B member 1)
- PRRC2C (proline rich coiled-coil 2C)
- RAB1A (RAB1A, member RAS oncogene family)
- RPL7A (ribosomal protein L7a)
- RBM39 (RNA binding motif protein 39)
- FNBP1L (formin binding protein 1 like)
- DSG2 (desmoglein 2)
- ERO1A (endoplasmic reticulum oxidoreductase 1 alpha)
- ADD3 (adducin 3)
- CD46 (CD46 molecule)
- YBX3 (Y-box binding protein 3)
- KIF5B (kinesin family member 5B)
- WSB1 (WD repeat and SOCS box containing 1)
- TMEM45B (transmembrane protein 45B)
- ATP1B1 (ATPase Na+/K+ transporting subunit beta 1)
- S100A6 (S100 calcium binding protein A6)
- MXI1 (MAX interactor 1, dimerization protein)
- BNIP3 (BCL2 interacting protein 3)
- FERMT1 (FERM domain containing kindlin 1)
- NPM1 (nucleophosmin 1)
- KTN1 (kinectin 1)
- SLK (STE20 like kinase)
- RREB1 (ras responsive element binding protein 1)
- EPS8 (EGFR pathway substrate 8, signaling adaptor)
- ANKRD11 (ankyrin repeat domain 11)
- HSPA8 (heat shock protein family A (Hsp70) member 8)
- ITGB1 (integrin subunit beta 1)
- CEACAM5 (CEA cell adhesion molecule 5)
- PSME4 (proteasome activator subunit 4)
- KRT8 (keratin 8)
- LMO7 (LIM domain 7)
- THOC2 (THO complex subunit 2)
- ITPRID2 (ITPR interacting domain containing 2)
- PRSS3 (serine protease 3)
- ABHD17C (abhydrolase domain containing 17C, depalmitoylase)
- RPL12 (ribosomal protein L12)
- PNISR (PNN interacting serine and arginine rich protein)
- S100P (S100 calcium binding protein P)
- KLF5 (KLF transcription factor 5)
- ERRFI1 (ERBB receptor feedback inhibitor 1)
- HELZ (helicase with zinc finger)
- DSCAM (DS cell adhesion molecule)
- ELF3 (E74 like ETS transcription factor 3)
- LGR4 (leucine rich repeat containing G protein-coupled receptor 4)
- RBM47 (RNA binding motif protein 47)
- NCKAP1 (NCK associated protein 1)
- B2M (beta-2-microglobulin)
- HSPD1 (heat shock protein family D (Hsp60) member 1)
- RAB6A (RAB6A, member RAS oncogene family)

Decreased expression (100):
SLC12A2 HSPA5 GMDS UBC RPS27A LOC112694756 GPHN ITPR2 NEBL PDIA4 NALF1 FAT1 MYO1E FHIT BTBD9 PTPRK AGAP1 PARD3B ASPH ATP2B1 SCD RPLP1 ATXN1 GAPDH CADPS
CCSER1 JUN SLC38A2 PHLDA1 HSP90B1 ARL6IP1 VCL TNFRSF21 TMTC2 ASNS FTL UBR3 GCLC ATF6 TXNRD1 EXT1 PTPRG PDIA3 SLC7A11 EPHB2 ZSWIM6 AHNAK KDM4C TJP1 ANK3
NAALADL2 PNRC1 TAS2R14 CADPS2 SFPQ FAF1 REV3L TGFBR3 IARS1 NUFIP2 HDAC4 EGR1 DIAPH2 SELENOK ZBTB20 CEMIP2 SLC7A1 PRG2 ABR TRAPPC9 FOXN3 ARB2A TGFBR2 ANKRD17 LOC102724023
RPL23 RPS20 RCC1 FUS POLR2A SEL1L ARHGAP42 TRIB1 SNTB1 MT2A NPR2 HMGB2 FBXL17 TTC3 H1-0 LRBA TSC22D1 RAPGEF2 GADD45A TIGAR CHD9 NKD1 SCFD2 CDK12 MBD5
